Organism: Mus musculus
Source: Enrichr library RNAseq Automatic GEO Signatures Mouse
Set type: genes differentially expressed between conditions of a GEO RNA-seq study

Up-regulated or higher (250):
Dbi, Slpi, Ifngr2, Jpt1, Sema4b, Lap3, Ctss, B4galnt1, Mapkapk3, Rnf19b, Gpx1, Cd200, Psmb8, Atp5if1, Pld3, Tmed3, Rcc2, Ly86, Dnase2a, Chi3l1, Evl, Ccl6, Bax, Cpxm1, Cdk4,
Edem2, C1qa, Ptpn7, Apoe, Clca1, Cstb, Rgs10, Dap, Noxo1, Vim, Tma7, Ctdnep1, Ap1s1, Nfkb2, Atp5pb, C3ar1, Atp5mj, Cd83, Gas7, Crip1, H2-K1, Igf1, H2-DMb1, Itgax, Gatm,
H2az1, Clec7a, Arl6ip5, Sting1, Rpl28-ps1, Ctsd, Acp5, Sftpa1, Spp1, Serpine2, Itgb2, Vasp, Abracl, Ctsk, Rplp0, F7, Twf2, Unc93b1, Ifi30, P2ry14, Hexb, Pmepa1, Atp6v0d2, Ciao2a, Npc2,
P2ry6, Tmprss4, Syngr2, Atp6v1b2, Psme1, Mmp19, Atp6v0c, Ctsz, Cfb, Spint2, Vmp1, Ccl12, Slamf8, Prkcd, Scpep1, Scimp, Sgpl1, Mafb, Trem2, Tmc4, Prelid1, Gusb, Rilpl2, Dhrs3, Fcgr2b,
Cyba, Erp29, Tmem134, Pigr, Rps27l, Itm2c, H2-Ab1, Lgmn, Ftl1, Trpv2, Muc1, Slc15a3, Cd74, Naaa, Anpep, H2-Ea, Txndc17, Rpl28, Slamf9, Pdcd1, Sftpd, C3, Clec4n, Capg, Hal,
F10, Psap, Atp6v0e, Lgals1, Peds1, C1qc, Atp6ap2, Cebpa, Cox6a1, Sh3bgrl3, Tmem51, Plin2, Tgfb1, Rpl10a, Efhd2, Irf5, Arpc4, Sulf2, Tbxas1, Lhfpl2, Mfsd12, Ctsb, Cd14, Gpnmb, Slc39a4,
Ldha, P2rx4, Tjp3, Mmp14, Dcstamp, Rtcb, H2-Q4, Tbca, Man2b1, Bcl2a1a, Rpl41, Tmsb10, Scamp2, Uap1l1, Brk1, Renbp, H2aj, Rhog, Nupr1, AW822252, Mlph, Hcfc1r1, Igkv12-44, Sdf2l1, Tmem176b,
H2-Eb1, Cfp, Rpl36al, Pdia4, Bcl2a1b, Marcksl1, Emp3, Gins2, H2-D1, Retnla, Rpl23, Zfp385b, C1qb, Gm6166, Chil3, Ctsh, H2-Aa, Actb, Kdelr1, Laptm5, Tmem176a, Lemd1, Tmsb4x, Pla2g15, Ctsa,
Icos, Sirpa, Grn, Psmd8, Igkc, Rpl18, Tcirg1, Cd68, Apobec1, Flt3, Lgals3, Cd44, Rps11, Mmp12, Ear2, Atp6v0d1, Igha, Cox4i1, Cd300c2, Rftn1, Ccl9, H2-DMa, Tifa, Tnfrsf1b, Gm2a,
Copz1, H1f2, Jchain, Txn1, Zfp385a, Ighm, Cxcl16, B2m, Litaf, Stac2, Ak2, Rab15, Pfn1, Fabp5, Rps2-ps10, Ighg1, Trf, Aprt, Cd63, Cotl1, Pdzk1ip1, Nme2, Rpl37a, Hexa, Lcn2

Down-regulated or lower (250):
Esyt3, Rasal2, Zfp366, Ppl, Ptprb, Gvin2, Itga1, Nebl, Pxdn, Chd6, Arl5b, Ptprk, Ptpn4, Cacna1d, Akap11, Golgb1, Gcc2, Akt3, Ogn, Pdpr, Ecm2, Adgrf5, Tmod2, Arhgef10, Dop1a,
Edil3, Tspan12, Lims1, Kat6b, 9930111J21Rik1, Tmem106b, Reck, Ash1l, Lmbrd2, Gucy1a1, Tspan18, Rnf125, Cd2ap, Prxl2c, Tmtc3, Abi3bp, Kpna4, Spag9, Prrc2c, Pard6g, Hivep1, Nipal3, Cavin2, Rapgef5, Arhgap42,
Jmy, Clec14a, Plpp3, Abca8a, Fyco1, Zfp1009, Tgfbr3, Cyp2f2, Pag1, Irs1, Ubr3, Insr, Nox4, Coro6, Zfp654, Kif13b, Shprh, Cyth3, Vldlr, Sema3c, Mga, Ccdc9b, Arhgef12, Herc2, Lepr,
Pdzd2, Ttbk2, Pcnx1, Zyg11b, Gm2026, Tmem47, Stag2, Pank3, Pcm1, Setd2, Aak1, Pde5a, Wdfy3, Kat6a, Atp7a, Dock4, Pik3c2a, 2610005L07Rik, Mecp2, Exph5, Mtcl2, Impdh1, B230219D22Rik, Myo6, Ccdc85a,
Smurf2, Ankrd50, Ehbp1, Zfp106, Tmtc1, Sbf2, Hipk1, Lrp5, Phc3, Chd2, Ston1, Pkd1, Arhgap29, Fmo2, Tmem65, Syne2, Cav2, Adcy9, Prex2, Ubxn2a, Stard8, Hectd4, D630045J12Rik, Mier1, Pde3a,
Xiap, Aff4, Nbea, Med13, Srrm2, Itga2, Adgrl3, Mid2, Mysm1, Dpp8, Ldlrad4, Bmp6, Cpm, Twsg1, Dennd6a, Ccser2, Ttll7, Dpy19l4, Ptpn13, Macf1, Nhlrc2, Nfat5, Gucy1b1, Ltn1, Ccdc82,
Kmt2a, Dmd, Snx13, Psd3, LHFP, Specc1l, Cdc42bpa, Plcb4, Rrm2b, Raver2, Epb41l2, Cyyr1, Arap2, Zfp646, Ice1, Ubr1, Ednrb, Rnf144a, Als2cl, St8sia4, Cyria, Dock9, Bmpr2, Rftn2, Zfp180,
Tnks, Tek, Sned1, Helz2, Npat, Adgrl4, Zeb1, Aox1, Mme, Zmym2, Prrg1, Tmt1a, Synm, Herc1, Gabpa, Map4k5, Gprin3, Ppp1r9a, Cpd, Fcho2, Lrrn3, Scnn1b, Abca8b, Pard3b, Pgm5,
Atrn, Arhgap5, Sun1, Reps2, Krt80, Olfml2a, Stard9, Trpm7, Daam1, Hectd1, Dst, Itga8, Grk5, Mbd5, Fgfbp1, Hmbox1, Zfp715, Acvr2a, Rbm41, mt-Nd5, Phf3, Ptprm, Gnao1, Kansl1l, Phactr2,
Map3k3, Numb, Prickle2, Ccdc186, Jam2, Fzd4, Kmt2c, Hecw2, Sipa1l2, Angpt1, Il17rd, Ppp2r3a, Scn7a, Gid4, Hgf, Cacna2d1, Arhgap21, Kcnq5, Arhgef3, Rgs9, Cyp4b1, Zfp445, Huwe1, Phlpp1, Pon1

Set: Endotoxin House Dust Mite GSE116967 1
Study: GSE116967
